CPC014 A549 24H-BRD-K01436366-10.0
Homo sapiens, Enrichr library LINCS L1000 Chem Pert

Set type: genes differentially expressed after treatment with a drug or compound
Resource: https://clue.io/

Up-regulated or higher (48):
- XK (X-linked Kx blood group antigen, Kell and VPS13A binding protein)
- ITCH (itchy E3 ubiquitin protein ligase)
- UBR7 (ubiquitin protein ligase E3 component n-recognin 7)
- KCNJ12 (potassium inwardly rectifying channel subfamily J member 12)
- DTL (denticleless E3 ubiquitin protein ligase adapter)
- IGHMBP2 (immunoglobulin mu DNA binding protein 2)
- BZW1 (basic leucine zipper and W2 domains 1)
- PPFIBP1 (PPFIB scaffold protein 1)
- LAMB4 (laminin subunit beta 4)
- ITGA2B (integrin subunit alpha 2b)
- SYNRG (synergin gamma)
- S100A13 (S100 calcium binding protein A13)
- CUL5 (cullin 5)
- APOE (apolipoprotein E)
- ERBB3 (erb-b2 receptor tyrosine kinase 3)
- HNRNPA3 (heterogeneous nuclear ribonucleoprotein A3)
- NBR1 (NBR1 autophagy cargo receptor)
- PPP1R17 (protein phosphatase 1 regulatory subunit 17)
- MTMR7 (myotubularin related protein 7)
- TGOLN2 (trans-golgi network protein 2)
- JUN (Jun proto-oncogene, AP-1 transcription factor subunit)
- CA12 (carbonic anhydrase 12)
- CLTA (clathrin light chain A)
- CSF2RA (colony stimulating factor 2 receptor subunit alpha)
- TCF12 (transcription factor 12)
- MT1G (metallothionein 1G)
- NCR3 (natural cytotoxicity triggering receptor 3)
- NOTCH1 (notch receptor 1)
- CIZ1 (CDKN1A interacting zinc finger protein 1)
- DNM1L (dynamin 1L)
- EPHA3 (EPH receptor A3)
- IL16 (interleukin 16)
- GMNN (geminin DNA replication inhibitor)
- TJP1 (tight junction protein 1)
- ERG28 (ergosterol biosynthesis 28 homolog)
- L1CAM (L1 cell adhesion molecule)
- HUS1 (HUS1 checkpoint clamp component)
- REEP4 (receptor accessory protein 4)
- BBIP1 (BBSome interacting protein 1)
- MEIS3P1 (Meis homeobox 3 pseudogene 1)
- FAM234B (family with sequence similarity 234 member B)
- AGL (amylo-alpha-1,6-glucosidase and 4-alpha-glucanotransferase)
- IPO7 (importin 7)
- DDX23 (DEAD-box helicase 23)
- SLC35A1 (solute carrier family 35 member A1)
- COL4A3 (collagen type IV alpha 3 chain)
- APOBEC1 (apolipoprotein B mRNA editing enzyme catalytic subunit 1)
- MAP2K2 (mitogen-activated protein kinase kinase 2)

Down-regulated or lower (81):
- SH3BP5 (SH3 domain binding protein 5)
- CCDC144A (coiled-coil domain containing 144A)
- CDKN2D (cyclin dependent kinase inhibitor 2D)
- CALM1 (calmodulin 1)
- CAPN1 (calpain 1)
- ZSCAN5A (zinc finger and SCAN domain containing 5A)
- FNDC4 (fibronectin type III domain containing 4)
- B3GALT1 (beta-1,3-galactosyltransferase 1)
- BEND5 (BEN domain containing 5)
- AKT3 (AKT serine/threonine kinase 3)
- CDH9 (cadherin 9)
- CCL5 (C-C motif chemokine ligand 5)
- MIR9-1HG (MIR9-1 host gene)
- AGRN (agrin)
- ARPP19 (cAMP regulated phosphoprotein 19)
- ACSL5 (acyl-CoA synthetase long chain family member 5)
- ARHGAP32 (Rho GTPase activating protein 32)
- CHRNA4 (cholinergic receptor nicotinic alpha 4 subunit)
- GALR1 (galanin receptor 1)
- PIGB (phosphatidylinositol glycan anchor biosynthesis class B)
- HBB (hemoglobin subunit beta)
- ABCA5 (ATP binding cassette subfamily A member 5)
- GCAT (glycine C-acetyltransferase)
- ZSCAN2 (zinc finger and SCAN domain containing 2)
- EHMT1 (euchromatic histone lysine methyltransferase 1)
- KCNK15 (potassium two pore domain channel subfamily K member 15)
- THAP11 (THAP domain containing 11)
- ANKRD2 (ankyrin repeat domain 2)
- CXCL9 (C-X-C motif chemokine ligand 9)
- ZSCAN18 (zinc finger and SCAN domain containing 18)
- ATRX (ATRX chromatin remodeler)
- CLEC7A (C-type lectin domain containing 7A)
- BTN2A1 (butyrophilin subfamily 2 member A1)
- PROS1 (protein S)
- AIMP2 (aminoacyl tRNA synthetase complex interacting multifunctional protein 2)
- FASTKD1 (FASTK mitochondrial RNA regulator 1)
- BCR (BCR activator of RhoGEF and GTPase)
- ERVMER34-1 (endogenous retrovirus group MER34 member 1, envelope)
- B4GALT3 (beta-1,4-galactosyltransferase 3)
- CASP10 (caspase 10)
- CEP135 (centrosomal protein 135)
- CYP1A1 (cytochrome P450 family 1 subfamily A member 1)
- EIF5A (eukaryotic translation initiation factor 5A)
- DUSP7 (dual specificity phosphatase 7)
- ALDH6A1 (aldehyde dehydrogenase 6 family member A1)
- BLK (BLK proto-oncogene, Src family tyrosine kinase)
- NPR2 (natriuretic peptide receptor 2)
- JMJD6 (jumonji domain containing 6, arginine demethylase and lysine hydroxylase)
- NR4A3 (nuclear receptor subfamily 4 group A member 3)
- EIF3M (eukaryotic translation initiation factor 3 subunit M)
- PPP2R3C (protein phosphatase 2 regulatory subunit B''gamma)
- RAB21 (RAB21, member RAS oncogene family)
- ZSWIM1 (zinc finger SWIM-type containing 1)
- ATP2A3 (ATPase sarcoplasmic/endoplasmic reticulum Ca2+ transporting 3)
- EIF1AX (eukaryotic translation initiation factor 1A X-linked)
- ARHGAP33 (Rho GTPase activating protein 33)
- GJA5 (gap junction protein alpha 5)
- ITGBL1 (integrin subunit beta like 1)
- EPS8L2 (EPS8 signaling adaptor L2)
- DEFB1 (defensin beta 1)
- MTCL1 (microtubule crosslinking factor 1)
- EHD1 (EH domain containing 1)
- ARMH3 (armadillo like helical domain containing 3)
- ATG10 (autophagy related 10)
- ERG (ETS transcription factor ERG)
- DGKE (diacylglycerol kinase epsilon)
- DNAJC9 (DnaJ heat shock protein family (Hsp40) member C9)
- SLC25A16 (solute carrier family 25 member 16)
- TAFAZZIN (tafazzin, phospholipid-lysophospholipid transacylase)
- APOOL (apolipoprotein O like)
- DDR1 (discoidin domain receptor tyrosine kinase 1)
- AFM (afamin)
- CTR9 (CTR9 component of Paf1/RNA polymerase II complex)
- ADCY2 (adenylate cyclase 2)
- PLS1 (plastin 1)
- EPRS1 (glutamyl-prolyl-tRNA synthetase 1)
- ABCA6 (ATP binding cassette subfamily A member 6)
- CLCN6 (Cl-/H+ antiporter 6)
- AKT1 (AKT serine/threonine kinase 1)
- BTBD1 (BTB domain containing 1)
- CCDC30 (coiled-coil domain containing 30)
